Gene set: LJP006 MCF10A 24H-GSK-2126458-0.12
Species: Homo sapiens
Database: Enrichr library LINCS L1000 Chem Pert
Set type: genes differentially expressed after treatment with a drug or compound
Resource: https://clue.io/

Up-regulated or higher (167):
DCN, CXCR4, KLHL24, PTGES, FOXO4, CALCOCO1, OPTN, EGFR, TNIP1, MAGEA6, PTK2, CD55, WDTC1, CALCOCO2, CAMLG, PLSCR1, ACKR3, CFD, SEMA3C, RNASE4, RRAS, TNS3, H2BC5, MYO6, KDM5B,
MAGEA3, LAMP2, GSN, ZBTB16, IGBP1, VNN1, ORAI3, CDK19, GULP1, NDRG1, IRS2, CCNG2, POLD4, MARCHF2, GPX3, GDI1, MXRA5, IFITM1, PDCD4, BTG1, PNRC1, FAXDC2, FBLN1, BNIP3L, SH3BGRL,
C1R, PIK3IP1, GABARAPL1, ATP9A, SOD2, RASL11B, CFB, GADD45A, ANGPTL2, IRS1, CDKN1B, FXR1, CD99, SDCBP, CITED2, DDAH2, GADD45B, GLUL, PLAAT3, FZD7, YPEL5, RAB13, CBLB, CLEC2B, SERPINA3,
SYNE2, PDGFC, DYNLT3, GHR, TPP1, APOD, SLC35E2B, PPL, RTL8C, F13A1, TFPI2, HBP1, FAM50A, STC1, ERBB3, NUPR1, LEPROT, MME, CCN5, SLC7A7, SOX4, CREBL2, VTCN1, RGCC, SYNE3,
FOXO1, HLA-E, CST1, VSIG4, LTBP1, RGS2, SULF1, ATP6AP1, WDR13, TCEAL4, DEPP1, SLC24A3, HEBP2, EPS8, ADH1B, CTSK, RAB5B, DPYSL2, VCAN, NARF, SERPINF1, PAEP, NFIL3, ST6GALNAC2, CHIC2,
ERBB4, ARL6IP5, ARMCX1, TUBA1A, STX7, SNCA, SESN1, AHNAK, P4HTM, ADIPOQ, NFE2L1, FABP4, WBP1L, H2AC6, LRP10, CLDN5, SLC1A1, IDS, ABCA8, TFPI, VAT1, GBP2, C1RL, CD14, ZNF277,
MXI1, DIAPH2, CD163, RIOK3, RASGRP1, FAM117A, SAT1, WDR45, GAA, DUSP10, PSAP, C1S, ALDH6A1, MAFF, WIPI1, TSC22D3, RARRES1

Down-regulated or lower (126):
PNN, DBF4, DTL, RRS1, PHLDA1, SNRNP25, ELOVL6, MCM10, PCNA, MCM2, FABP5, QDPR, PRPF4, GAL, MCM7, BAG2, C1QBP, TYMS, GINS2, POP5, SMC1A, AQP3, GINS3, CCND1, FKBP11,
EIF4E, SDF2L1, PUS7, SDC1, DHX29, CCT5, ODC1, IFRD2, SLPI, SRSF2, TRIP13, COTL1, FOSL1, NUP98, ANPEP, RFC3, HSPA1A, MALL, EXO1, MYBL2, SRSF3, POLR3G, FAM216A, IARS1, SRSF7,
CSE1L, GINS1, LIG1, TRIP6, HNRNPAB, CXCL1, TSPAN8, LIPG, EIF4EBP1, MCM4, PRMT1, CDC6, POLE2, GLIPR1, HSPD1, CD320, EMG1, UCHL5, PDSS1, PRPS1, LTF, CTPS1, HSP90AA1, DUSP2, MYCBP,
MAK16, CDC25A, DDIT4, PPIF, VSNL1, RFC4, RANBP1, NOP16, TFDP1, PFAS, PARP2, MCM3, CYCS, SLIRP, RFC2, HSPE1, PHLDA2, CENPU, PAICS, BAZ1A, PNP, CACYBP, TMPO, POLR1G, LEF1,
SLC25A32, TNC, MCM6, ABCE1, RRM2, TSR1, NOLC1, BOP1, WDR77, ATP1B1, TFAM, FEN1, PHGDH, YRDC, CCT2, SHCBP1, S100A2, ZWINT, SNRPG, HSPH1, SRM, NOP56, DPH2, NME1, SNAP25,
MCM5
